# SOX2 KO MOUSE GSE55738 CREEDSID GENE 2990 UP

Organism: Mus musculus (genes given as human orthologs)
Source: ChEA3 benchmark signatures
Content: genes that go up after a single transcription factor is knocked out, knocked down or overexpressed (GEO study)

Genes (226):
ABHD1 ABI3BP ABTB2 ACE2 ADAMTS12 ADAMTS2 ADAT2 AFG2B ANG ANTXR2 APOD AQP1 ARG2 ARSJ ASPN ATP13A4 ATP6V1B1 B3GALT6 B3GNT9 BAIAP2L1 BGN BICC1 C1QA C1QTNF2 C1QTNF3
CCDC25 CCL3 CCN4 CDH11 CELF5 CGREF1 CHAC1 CILP CLEC7A CNNM2 COL11A1 COL1A1 COL1A2 COL3A1 COL5A1 COL5A2 COL6A1 COL6A2 COL6A3 COLEC12 CPEB1 CPXM1 CRABP1 CSGALNACT1 CSRNP2
CST6 CTSK CUEDC1 DBP DCN DDX3Y DIO2 DLX2 DNAJB9 DNMT3L DNPH1 DPT DSC1 DUSP2 EDN2 ENDOU EPGN EPHX3 ESR1 F2R FBLN5 FBN1 FCGR2B FGFBP3 FGL2
FHOD3 FLG FN1 FSTL1 GAPDHS GBE1 GBP3 GGCT GJB2 GJB6 GPR176 GPR35 GREM1 GREM2 GYPC H2BP2 H4C1 HAO1 HES1 HEXIM1 HIGD1C HPGDS HSPA2 IFI44 IFIT1
IFITM1 IGF1 INTS1 ITGA2 ITGBL1 ITM2A IVD IVL JARID2 JCHAIN KCTD4 KDM1B KDM5D KIF26A KLF2 LATS1 LDLRAP1 LGALS3BP LONRF3 LOXL1 LOXL2 LRP11 LRRC15 LUM MAMDC2
MANBA MDM2 MEX3B MFRP MMP11 MMP2 MS4A10 MST1 MTERF2 MTTP MXRA8 MYLK MYO7A MYZAP NANOS1 NDRG4 NPPB NPTX1 NREP OLFML2B OLFML3 OMD OSGIN1 OSTF1 OVOL2
PAMR1 PCDHB16 PCDHB9 PCNX4 PCOLCE PDGFRA PDGFRB PLA1A PLA2G4B PLA2G4F PLD1 PLEKHG1 PNPLA3 POSTN PPP1R3B PRAMEF8 PRR9 PRSS22 PRSS35 PTK7 PXYLP1 RASD1 RBP2 RCN3 RGCC
RGS5 RHOB RHOJ RHOV RPS6 RRAD RSAD2 SERPING1 SERTAD1 SFRP2 SIRT1 SLC25A16 SLC25A48 SLC2A9 SLC31A2 SLC6A4 SPARCL1 SPON1 SRPX2 SVEP1 SYT16 SYTL2 TAF4B TCP11L2 TDH
TENT5B TENT5C TFAP2C TGDS TGM5 TINAGL1 TMEM154 TMPRSS11E TNFAIP6 TNFSF9 TNN TPRKB TREX2 TSLP TTC22 TTC28 TTC9 TTPA TULP4 USP18 UTY VGLL3 VIM WFDC12 ZFAND2A
ZIC1
